Set: LJP005 SKBR3 3H-tozasertib-10
Species: Homo sapiens
Database: Enrichr library LINCS L1000 Chem Pert
Set type: genes differentially expressed after treatment with a drug or compound
Resource: https://clue.io/

Up-regulated or higher (29):
- FBP1 (fructose-bisphosphatase 1)
- HSPA1A (heat shock protein family A (Hsp70) member 1A)
- FOLH1 (folate hydrolase 1)
- TUBB2A (tubulin beta 2A class IIa)
- VNN1 (vanin 1)
- RHOB (ras homolog family member B)
- NIBAN1 (niban apoptosis regulator 1)
- LDLR (low density lipoprotein receptor)
- CYP51A1 (cytochrome P450 family 51 subfamily A member 1)
- SFN (stratifin)
- CNDP2 (carnosine dipeptidase 2)
- AKR1C3 (aldo-keto reductase family 1 member C3)
- SCD (stearoyl-CoA desaturase)
- RRS1 (regulator of ribosome synthesis 1)
- INSIG1 (insulin induced gene 1)
- SFTPA2 (surfactant protein A2)
- XIST (X inactive specific transcript)
- IGF2BP3 (insulin like growth factor 2 mRNA binding protein 3)
- PRKACB (protein kinase cAMP-activated catalytic subunit beta)
- HMGCS1 (3-hydroxy-3-methylglutaryl-CoA synthase 1)
- AK4 (adenylate kinase 4)
- PDGFC (platelet derived growth factor C)
- C6orf62 (chromosome 6 open reading frame 62)
- MSMO1 (methylsterol monooxygenase 1)
- COL4A5 (collagen type IV alpha 5 chain)
- ZFAND5 (zinc finger AN1-type containing 5)
- FADS1 (fatty acid desaturase 1)
- THBS4 (thrombospondin 4)
- TSC22D3 (TSC22 domain family member 3)

Down-regulated or lower (54):
ACTA2, AGT, APOD, C1S, CCN2, CD200, CEACAM6, CFB, CHI3L1, CLDN8, CP, CRABP2, DCN, EIF1AY, FCGBP, GABRP, GALNT1, GLS, GPR183, HES1, IER3, IGKC, JADE2, KLK6, KRT14,
KRT5, LTF, LXN, MMP7, MT1M, MUC16, NAT1, NNMT, NR4A2, OLFM4, OXA1L, PADI2, PECAM1, PLAC8, PRKCH, PROM1, PSD3, RARRES1, RCAN1, RGS1, SLC5A6, SLPI, SORBS2, TM4SF1, TST,
VCAM1, VGLL1, VTCN1, ZDHHC6
